Organism: Homo sapiens
Source: Enrichr library LINCS L1000 Chem Pert
Set type: genes differentially expressed after treatment with a drug or compound
Resource: https://clue.io/

Up-regulated or higher (7):
ADAMTS7, B9D2, BCLAF1, CCDC144A, ME2, PLS1, PROS1

Down-regulated or lower (9):
- MYL9 (myosin light chain 9)
- CCNC (cyclin C)
- DENR (density regulated re-initiation and release factor)
- NALF2 (NALCN channel auxiliary factor 2)
- PKLR (pyruvate kinase L/R)
- ANKRD36BP2 (ankyrin repeat domain 36B pseudogene 2)
- KIFBP (kinesin family binding protein)
- DUSP3 (dual specificity phosphatase 3)
- IL27RA (interleukin 27 receptor subunit alpha)

Gene set: CPC004 VCAP 24H-carbamazepine-10.0
